Set: MGS1109 Murine C2C12 myoblast ectopic expression DUX4 v control GSE45854
Species: Mus musculus
Database: Enrichr library SysMyo Muscle Gene Sets
Study: GSE45854
Set type: genes differentially expressed in disease samples or models against controls
Resource: http://sys-myo.rhcloud.com/

Up-regulated or higher (131):
4930579G24Rik, Acaa2, AIM1, Ankrd37, Ankrd44, Aspa, Camk2n2, Cav1, Ccdc85b, Ccng2, Cdhr1, Cdkn2c, Clmb, Col6a1, Crot, Ctsq, Dcstamp, Ddah2, Dipk2a, Dram1, Dusp2, Eef1akmt1, Emb, Emilin1, Enpp1,
Eva1b, Fam117a, Fam20a, Fam221a, Fancf, Gamt, Gas1, Gm4850, Gmnn, Gnai1, Gper1, Gprc5b, Gstm5, Gzme, Hacl2, Hddc2, Hey1, Hs3st1, Igsf5, Il13ra1, Il1r1, Il33, Jup, Kazald1, Krt19,
Kyat3, Lbh, Lipa, Lmcd1, Lxn, Maged2, Magee1, Man2a2, Mapkbp1, Mboat1, Mcub, Me2, Mertk, Mgp, Milr1, Mkrn2os, Mon1b, Morc4, Mrm2, Mxd3, Myl12b, Myo1d, Nedd9, Nefl, Nhsl1,
Nmb, Nrep, Nsg1, Olfm1, Osr1, Pdgfra, Pdgfrb, Pdgfrl, Pdlim3, Pex7, Plaat3, Plekhg2, Prickle2, Ptger4, Pthlh, Pxylp1, Rab7b, Radil, Rbp1, Rcan2, Rgcc, Rgs2, Rnaseh2c, Rnf145, Rtkn2,
S100a16, Scx, Sdc1, Selenop, Septin6, Serpine2, Sesn3, Sipa1l1, Slc10a6, Slc14a1, Slc2a9, Snx7, Srpx2, Stard4, Stmn2, Stradb, Synpo, Tbc1d2b, Tcaf2, Tcea3, Tcf19, Thbs2, Tmem119, Tmem19, Tmem198b,
Tspan17, Ugp2, Uts2, Wasf1, Wdr6, Wrap53
